Organism: Homo sapiens
Source: Harmonizome dataset Tahoe Therapeutics Tahoe 100M Perturbation Atlas
Set type: drug perturbation
Association: gene-drug perturbation associations by differential expression of gene following drug perturbation
Measurement: gene expression by RNA-seq

Increased expression (100):
- FAM13A (family with sequence similarity 13 member A)
- DSCAM (DS cell adhesion molecule)
- TENT5A (terminal nucleotidyltransferase 5A)
- KCNE4 (potassium voltage-gated channel subfamily E regulatory subunit 4)
- MARCHF6 (membrane associated ring-CH-type finger 6)
- PRELID2 (PRELI domain containing 2)
- NAMPT (nicotinamide phosphoribosyltransferase)
- COL6A3 (collagen type VI alpha 3 chain)
- HSPA5 (heat shock protein family A (Hsp70) member 5)
- PDIA4 (protein disulfide isomerase family A member 4)
- PDE4D (phosphodiesterase 4D)
- ARRDC3 (arrestin domain containing 3)
- HDLBP (high density lipoprotein binding protein)
- HYCC1 (hyccin PI4KA lipid kinase complex subunit 1)
- HSP90B1 (heat shock protein 90 beta family member 1)
- SKIC3 (SKI3 subunit of superkiller complex)
- HOOK2 (hook microtubule tethering protein 2)
- MAML2 (mastermind like transcriptional coactivator 2)
- TRA2A (transformer 2 alpha homolog)
- RABGAP1 (RAB GTPase activating protein 1)
- MON2 (MON2 regulator of endosome-to-Golgi trafficking)
- SF3B1 (splicing factor 3b subunit 1)
- COL5A2 (collagen type V alpha 2 chain)
- HERPUD1 (homocysteine inducible ER protein with ubiquitin like domain 1)
- SLC6A6 (solute carrier family 6 member 6)
- KMT2C (lysine methyltransferase 2C)
- DST (dystonin)
- ITCH (itchy E3 ubiquitin protein ligase)
- GSE1 (Gse1 coiled-coil protein)
- ZSWIM6 (zinc finger SWIM-type containing 6)
- HMGB2 (high mobility group box 2)
- KDM6A (lysine demethylase 6A)
- TENT2 (terminal nucleotidyltransferase 2)
- PDIA6 (protein disulfide isomerase family A member 6)
- LOXL2 (lysyl oxidase like 2)
- BABAM2 (BRISC and BRCA1 A complex member 2)
- N4BP2L2 (NEDD4 binding protein 2 like 2)
- LUC7L2 (LUC7 like 2, pre-mRNA splicing factor)
- TPST1 (tyrosylprotein sulfotransferase 1)
- KDM3A (lysine demethylase 3A)
- GCC2 (GRIP and coiled-coil domain containing 2)
- BBS9 (Bardet-Biedl syndrome 9)
- CTNND1 (catenin delta 1)
- COL11A1 (collagen type XI alpha 1 chain)
- EPS8 (EGFR pathway substrate 8, signaling adaptor)
- PHLDB2 (pleckstrin homology like domain family B member 2)
- COL7A1 (collagen type VII alpha 1 chain)
- TMF1 (TATA element modulatory factor 1)
- TMEM39A (transmembrane protein 39A)
- PSD3 (pleckstrin and Sec7 domain containing 3)
- PDXDC1 (pyridoxal dependent decarboxylase domain containing 1)
- DKK3 (dickkopf Wnt signaling pathway inhibitor 3)
- ERO1A (endoplasmic reticulum oxidoreductase 1 alpha)
- SKP1 (S-phase kinase associated protein 1)
- GYS1 (glycogen synthase 1)
- FAM219A (family with sequence similarity 219 member A)
- PTPN1 (protein tyrosine phosphatase non-receptor type 1)
- WDR37 (WD repeat domain 37)
- TIAL1 (TIA1 cytotoxic granule associated RNA binding protein like 1)
- EPRS1 (glutamyl-prolyl-tRNA synthetase 1)
- PRICKLE2 (prickle planar cell polarity protein 2)
- OSBPL9 (oxysterol binding protein like 9)
- SMYD3 (SET and MYND domain containing 3)
- STARD3NL (STARD3 N-terminal like)
- GARS1 (glycyl-tRNA synthetase 1)
- PLCB4 (phospholipase C beta 4)
- AP3S1 (adaptor related protein complex 3 subunit sigma 1)
- EEF1A1 (eukaryotic translation elongation factor 1 alpha 1)
- ZCCHC7 (zinc finger CCHC-type containing 7)
- PCCA (propionyl-CoA carboxylase subunit alpha)
- APOL2 (apolipoprotein L2)
- CADM1 (cell adhesion molecule 1)
- TWSG1 (twisted gastrulation BMP signaling modulator 1)
- CIRSR (corepressor of RBPJ and splicing regulator)
- UBA6 (ubiquitin like modifier activating enzyme 6)
- FBXW7 (F-box and WD repeat domain containing 7)
- CYLD (CYLD lysine 63 deubiquitinase)
- WNT5A (Wnt family member 5A)
- PPP1R12B (protein phosphatase 1 regulatory subunit 12B)
- SYNCRIP (synaptotagmin binding cytoplasmic RNA interacting protein)
- ELF2 (E74 like ETS transcription factor 2)
- TTK (TTK protein kinase)
- PHC3 (polyhomeotic homolog 3)
- ARL6IP1 (ARL6 interacting reticulophagy regulator 1)
- ELOF1 (elongation factor 1)
- EWSR1 (EWS RNA binding protein 1)
- PTBP2 (polypyrimidine tract binding protein 2)
- BTRC (beta-transducin repeat containing E3 ubiquitin protein ligase)
- CD2AP (CD2 associated protein)
- BBX (BBX high mobility group box domain containing)
- LEPROT (leptin receptor overlapping transcript)
- CEP95 (centrosomal protein 95)
- TTC3 (tetratricopeptide repeat domain 3)
- LUC7L3 (LUC7 like 3 pre-mRNA splicing factor)
- YTHDC1 (YTH N6-methyladenosine RNA binding protein C1)
- NPM1 (nucleophosmin 1)
- DLG1 (discs large MAGUK scaffold protein 1)
- GLS2 (glutaminase 2)
- LARP4B (La ribonucleoprotein 4B)
- INVS (inversin)

Decreased expression (100):
- GAPDH (glyceraldehyde-3-phosphate dehydrogenase)
- MT2A (metallothionein 2A)
- VIM (vimentin)
- IGFBP3 (insulin like growth factor binding protein 3)
- FN1 (fibronectin 1)
- CXCL8 (C-X-C motif chemokine ligand 8)
- SPARC (secreted protein acidic and cysteine rich)
- POTEF (POTE ankyrin domain family member F)
- FTH1 (ferritin heavy chain 1)
- PHLDA1 (pleckstrin homology like domain family A member 1)
- STC1 (stanniocalcin 1)
- HLA-B (major histocompatibility complex, class I, B)
- TMSB10 (thymosin beta 10)
- TRIO (trio Rho guanine nucleotide exchange factor)
- TGFBI (transforming growth factor beta induced)
- F3 (coagulation factor III, tissue factor)
- SERPINE1 (serpin family E member 1)
- ENO1 (enolase 1)
- CD44 (CD44 molecule (IN blood group))
- ASPH (aspartate beta-hydroxylase)
- DCBLD2 (discoidin, CUB and LCCL domain containing 2)
- PTPN12 (protein tyrosine phosphatase non-receptor type 12)
- TMEM158 (transmembrane protein 158)
- ERRFI1 (ERBB receptor feedback inhibitor 1)
- CDH13 (cadherin 13)
- RTN4 (reticulon 4)
- PKM (pyruvate kinase M1/2)
- HMGA2 (high mobility group AT-hook 2)
- ITGB1 (integrin subunit beta 1)
- FMNL2 (formin like 2)
- LDHA (lactate dehydrogenase A)
- TIMP1 (TIMP metallopeptidase inhibitor 1)
- MAP4K4 (mitogen-activated protein kinase kinase kinase kinase 4)
- SEPTIN7 (septin 7)
- ECE1 (endothelin converting enzyme 1)
- HIVEP2 (HIVEP zinc finger 2)
- ZC3HAV1 (zinc finger CCCH-type containing, antiviral 1)
- FNDC3B (fibronectin type III domain containing 3B)
- NAV2 (neuron navigator 2)
- IL6 (interleukin 6)
- LOC112694756 (uncharaterized LOC112694756)
- RNF24 (ring finger protein 24)
- FOSL1 (FOS like 1, AP-1 transcription factor subunit)
- UBC (ubiquitin C)
- AGAP1 (ArfGAP with GTPase domain, ankyrin repeat and PH domain 1)
- EGR1 (early growth response 1)
- FTL (ferritin light chain)
- MAP1B (microtubule associated protein 1B)
- PTMA (prothymosin alpha)
- USP34 (ubiquitin specific peptidase 34)
- ERBIN (erbb2 interacting protein)
- ITGA3 (integrin subunit alpha 3)
- HDAC9 (histone deacetylase 9)
- JARID2 (jumonji and AT-rich interaction domain containing 2)
- MARCKS (myristoylated alanine rich protein kinase C substrate)
- HLA-A (major histocompatibility complex, class I, A)
- SERPINE2 (serpin family E member 2)
- COL6A1 (collagen type VI alpha 1 chain)
- S100A10 (S100 calcium binding protein A10)
- KTN1 (kinectin 1)
- TAGLN2 (transgelin 2)
- HIP1 (huntingtin interacting protein 1)
- TLN1 (talin 1)
- LGALS1 (galectin 1)
- ARPC2 (actin related protein 2/3 complex subunit 2)
- HSP90AA1 (heat shock protein 90 alpha family class A member 1)
- RND3 (Rho family GTPase 3)
- RSAD2 (radical S-adenosyl methionine domain containing 2)
- NCOR2 (nuclear receptor corepressor 2)
- KLF7 (KLF transcription factor 7)
- TFPI (tissue factor pathway inhibitor)
- RPL23 (ribosomal protein L23)
- PTK2 (protein tyrosine kinase 2)
- RAI1 (retinoic acid induced 1)
- ABL2 (ABL proto-oncogene 2, non-receptor tyrosine kinase)
- TBL1XR1 (TBL1X/Y related 1)
- NEDD4L (NEDD4 like E3 ubiquitin protein ligase)
- S100A6 (S100 calcium binding protein A6)
- HSP90AB1 (heat shock protein 90 alpha family class B member 1)
- SLC39A14 (solute carrier family 39 member 14)
- RICTOR (RPTOR independent companion of MTOR complex 2)
- CDK6 (cyclin dependent kinase 6)
- WWTR1 (WW domain containing transcription regulator 1)
- RPS6 (ribosomal protein S6)
- QKI (QKI, KH domain containing RNA binding)
- ZFP36L1 (ZFP36 like 1 zinc finger CCCH-type)
- MYADM (myeloid associated differentiation marker)
- ENO2 (enolase 2)
- EIF4G2 (eukaryotic translation initiation factor 4 gamma 2)
- EXT1 (exostosin glycosyltransferase 1)
- TANC2 (tetratricopeptide repeat, ankyrin repeat and coiled-coil containing 2)
- CAV1 (caveolin 1)
- CRIM1 (cysteine rich transmembrane BMP regulator 1)
- CTNNA1 (catenin alpha 1)
- ZEB1 (zinc finger E-box binding homeobox 1)
- VEGFA (vascular endothelial growth factor A)
- FAM107B (family with sequence similarity 107 member B)
- SEMA5A (semaphorin 5A)
- ELL2 (elongation factor for RNA polymerase II 2)
- PLOD1 (procollagen-lysine,2-oxoglutarate 5-dioxygenase 1)

Gene set: olaparib_SW 1088
olaparib perturbation in SW 1088 cell line (Tahoe Therapeutics)
